Organism: Homo sapiens
Source: Enrichr library LINCS L1000 Chem Pert
Set type: genes differentially expressed after treatment with a drug or compound
Resource: https://clue.io/

Up-regulated or higher (24):
- ACKR4 (atypical chemokine receptor 4)
- ACO2 (aconitase 2)
- ALDH3A2 (aldehyde dehydrogenase 3 family member A2)
- APOC4 (apolipoprotein C4)
- APOD (apolipoprotein D)
- ASH1L (ASH1 like histone lysine methyltransferase)
- ATAD2 (ATPase family AAA domain containing 2)
- BRCA2 (BRCA2 DNA repair associated)
- CCND2 (cyclin D2)
- CDC14B (cell division cycle 14B)
- CIZ1 (CDKN1A interacting zinc finger protein 1)
- CLTA (clathrin light chain A)
- CTRL (chymotrypsin like)
- DPM3 (dolichyl-phosphate mannosyltransferase subunit 3, regulatory)
- ENTPD6 (ectonucleoside triphosphate diphosphohydrolase 6)
- FBXO9 (F-box protein 9)
- GGCX (gamma-glutamyl carboxylase)
- GNG5 (G protein subunit gamma 5)
- GOLGA1 (golgin A1)
- ITCH (itchy E3 ubiquitin protein ligase)
- NSG2 (neuronal vesicle trafficking associated 2)
- PRKG1 (protein kinase cGMP-dependent 1)
- RAB27A (RAB27A, member RAS oncogene family)
- TMEM258 (transmembrane protein 258)

Down-regulated or lower (42):
NIPSNAP1 CXCL2 PRPF18 HBB ARHGAP25 ALX3 CHEK1 RFC2 CTRB2 ACRV1 TERF2IP SLC19A4P BET1 BTD QTMAN C3 ABCA5 UBE2L6 CDKN2D MTCL1 AAGAB NR4A2 CACFD1 DYRK1B C2
CCP110 KXD1 DAPK3 RBKS EPB41L1 NHLRC2 DMAC2 ATXN7L1 MAU2 PTMA ARHGAP33 TSPAN4 ADCY2 IFNA14 AKT1 CILP HSF1

Gene set: CPC014 A375 6H-hy-70044-10.0
